Organism: Rattus norvegicus
Source: Enrichr library DrugMatrix
Set type: genes differentially expressed in rat or human cells and tissues after a compound
Resource: https://ntp.niehs.nih.gov/drugmatrix/

Up-regulated or higher (289):
Rpl10a, C1s, Hpn, Rmdn3, Slc37a4, Jade1, Dhrs1, Pah, Rrbp1, C1h19orf12, C13h1orf115, Ccnl1, Isyna1, Glyatl2, Hrg, Pcolce, Orm1, Acox2, Msmo1, Prdx1, Dnpep, Tbc1d14, Rpl10, Uba2, Egfr,
Cdh1, Clu, Cpn1, Fth1, Rhot1, Sdf4, Hacl1, Sorbs1, Cd53, Slc38a4, Mat2b, Srsf5, Col18a1, C4bpa, Mrpl52, Pcsk6, Osgin1, Copz1, Fkbp11, Akr1c14, Tardbp, Plg, Araf, Timm8a1, Kat2b,
Rbis, Cxcl11, Cisd1, Afg3l2, Retreg1, Tram1, Tubb4b, Snx5, Cnppd1, Eif5, Cpt1a, Oaf, Mrpl41, Csde1, Zeb1, Pacc1, Dpys, Taf9b, Slc6a13, Serpind1, Mrfap1, Lyz2, Net1, C4bpb, Gstt3,
C9, Slc10a1, Ctsd, Dnajb9, Slc27a2, Cth, Etf1, Mtus1, Hspa8, Sdf2l1, Mphosph8, Lamp2, Serpina11, Rbp1, Slc22a18, Rab17, Enc1, Selenbp1, As3mt, Wbp2, Nnt, Mrps5, Cops9, Klkb1, Ftcd,
Srsf11, Plpp3, Scn4a, Pecr, Plekhb1, Dapk1, Ctsc, Rpl23, Slc30a9, Txnip, Slc38a3, Efr3a, Serpina7, Serpina3n, Vtn, Hp, Gc, Il6st, Cxcl10, Adora3, Depp1, Tacr1, Cideb, Atp5mc3, Esd,
Rnf10, Npm1, Serpina10, Prkd3, Immt, P4hb, Ebp, Akr7a3, Hnrnpk, Apcs, S100a9, Plac8, Rnd2, Acaa1b, Zfp598, Nme2, Sec22b, Haao, Hsd17b2, Pyroxd2, Smpdl3a, Dlc1, Abcb11, Lrp1, Rps6,
Hsd3b7, Sdhd, Adh1c, Lcn2, Pcbp1, Cyp2e1, Cyb5a, Fam237a, Acp2, Gars1, Pitpnb, Vdac2, Lgals8, Rmnd5a, Gys2, Gdf15, Id2, Notch2, Cpt2, Tmem97, Hadhb, Sorbs2, Serp1, Clic2, Minpp1,
Cd302, Alas2, Pcca, Akr1d1, Hectd1, Fgb, Itih3, Aifm1, Retsat, Oxa1l, Cfi, Akr1a1, Sdcbp, Cxxc5, Slc25a10, Tcp1, Fmo3, Ephx1, Chst10, Stard7, Myh9, Acadm, Acadvl, Larp4b, Furin,
Mogs, Fetub, Stat3, Cyp1a2, C2, Plrg1, Tmem176a, Cpq, Dnajc3, Alb, Cd63, Bsg, Hal, Tmem205, Prkar2a, Irf1, Fabp7, F5, Rpl39, Cpne8, Aadat, Mpc1, Hibadh, Fbxo9, Nr1h4,
Decr1, Proc, Dram2, Pabir1, Nsmaf, Tm4sf4, Tff3, Selenop, Xylb, Cp, C3, Cltc, Emc3, Sec23b, Pemt, Fmo5, Commd8, Itih4, Csad, Nedd4, Atp5f1a, LOC679725, Hnrnpm, Rbm39, Fndc3b,
Lbp, Icam1, Ppp1cb, Ssx2ip, Trappc13, Sephs2, Ythdf1, Sdhb, Hnrnpf, Lcat, Ugt2b15, Junb, HSD3B, Slc2a2, Lrpprc, Apoa1, Ugp2, Rpl12, Nek6, A2m, Cd74, Rbbp7, Ltbp4, Serping1, Nupr1,
Hspa5, Banf1, Atrn, Prph, Pbld1, Cxcl1, Ugdh, Tdrd7, UGT1A6, Ciapin1, Dhtkd1, Gne, Scp2, Nqo1

Down-regulated or lower (311):
Gckr, Cyp2c22, Mgmt, Acsl3, Fasn, Ppif, Clpx, Psmb2, Znrf1, Smim14, Dmgdh, Pxmp4, Slc7a9, Scarb1, Bkgd, Oas1k, RGD1309362, Atp5mf, Zfp354a, Mtss1, Slc22a1, Acta2, Wfdc2, Tat, Ldhal1,
Ube2l6, Pdia5, Ldha, Crem, Gamt, Uox, Urah, Adhfe1, Selenof, Atp5po, Atp1b1, Rps3a, Ddc, C18h18orf32, Igfbp3, Eln, Gnmt, C1galt1c1, Serpina3c, Clta, Cdkn1a, Rps8, Bach1, Nop9, Rps10,
Pkdcc, Cebpa, Ca3, Slc46a1, C1qa, Cyp2f4, Pdlim1, Slc25a25, Gjb1, Dpp4, Psme1, Acadl, Sar1b, Kynu, Tpt1, Shmt2, Sert1, Tsc22d3, Snrnp25, Ppa1, Atraid, Usp18, Cavin3, Inmt, Ndufs2,
Rab11a, Rps19, Rcbtb2, Rnase4, Sult2a1, Sparc, Lactb2, Lypla2, Gchfr, LOC100910973, Uqcrh, Ndufb11, Khk, Mrps35, Serpina3m, Qki, Ccdc126, Lamp1, Cstb, Dgat2, RGD1561181, Ndufb7, Apoc1, Pgcka1, Pon1,
Prdx4, RGD1564906, Hsd17b6, Mrpl17, Lipc, Sqor, Gldc, Atosa, Mgst1, Fcgrt, Mrpl18, Mat1a, Chka, Rpl35a, Gstm1, Gsta3, Slc38a2, Sds, Pawr, Hspe1, Dhrs3, Tmed7, Pebp1, Aif1, Psmb4, Azgp1,
Pgam1, Rpl32, Mapk6, Inhbe, Arf5, Nrep, Prodh2, Use1, Nsdhl, Slco1a1, Cela1, Ndufa3, Gsta2, Gpat4, Papss2, Asgr1, Polg2, Macrod1, Atp5mc2, Gnpnat1, Bcap31, Apoa5, Pts, Prodh1, Cldn3,
Irf2bpl, Osbpl9, Adi1, Map2k5, Echdc2, Ppp1r3c, Snx3, Sult1e1, Unc5a, Trak1, Chpt1, Cdo1, Hsd17b10, Irf7, Ces1c, Psmg1, Nedd4l, Pxmp2, Hacd2, Nit2, Agt, Baat, Slco2b1, Sod1, Cyp4f6,
Pigr, Pigu, Dcxr, Rexo4, Insig2, Apoe, Col4a1, LOC120101643, Mgat3, Hmgn1, Upb1, Isca2, Msrb1, Fads2, Mif, Usp2, Rpl6, Sdc2, Stard10, Gbe1, C17h6orf62-ps1, Akap4, Ndufaf8, Me1, Atp5mc1,
Pnrc1, Apoa2, Prdx2, Pttg1ip, Sub1, Il6r, Chdh, Lypla1, Rab5if, Ivns1abp, Crot, Dusp3, Acly, Rarres2, Tmem50a, Nr1h3, Fmo1, Acy1, Slpi, Sult1a1, Atp5f1c, Pmvk, Tst, Rps17, Ran,
Itm2c, Aldh3a2, Mpst, Bckdhb, Psmb3, Avpr1a, Nedd8, Srd5a2, Otc, CES5, Cdc42, Atp5pb, Phlda3, Nudt4, Cyp2c11, Cyp3a23-3a1, Smad5, Rnf5, Arl8b, Hadh, Mfsd2a, Plcg1, Mpnd, Bola3, Slc39a4,
RGD1565157, Tmed2, Sigmar1, Acaa2, Cbr4, Cyp2j3, Ccl6, G0s2, Fads1, Gck, Popdc2, Ang, Gclc, Slc45a3, Cyp2c6, Tgoln2, Canx, Calm2, Bri3, Cyp7a1, Sumo3, Cyp3a18, Tsc22d1, Tsku, Comt,
Csrp1, Hhex, Gnb1, Nme3, Klf9, Cfap20, Pck1, Srd5a1, Arl6ip5, Rps15, Cox7b, Vkorc1, Ndufb8, Amfr, Slc22a7, Lage3, Spp2, Pgk1, Hmgcr, Cdc50a, Tmem14c, Nlgn2, Timm10, Stac3, Tspan31,
Maob, Rnaset2, Nr0b2, Atp6v0b, Btbd2, Cept1, Ahcy, Cbs, Pklr, Glul

Gene list: SCH-351591-4.6 mg/kg in CMC-Rat-Liver-6d
